Organism: Homo sapiens
Source: ChEA3 benchmark signatures
Content: genes that go down after a single transcription factor is knocked out, knocked down or overexpressed (GEO study)

Genes (286):
AARS1, ABCF3, ACACA, ACSL5, ADGRG1, ADRM1, AFF4, AK3, ALG5, AMDHD2, AMMECR1, ANXA5, ANXA7, APAF1, APOBEC3D, ARID5B, ASNS, ASS1, ATF5, ATP5MF, ATP6V0D2, BCAT1, BIRC3, BNIP1, BTLA,
BZW2, CABLES1, CACNB3, CAMK1G, CAMK2G, CAT, CBFB, CCDC85B, CCNQ, CCR10, CCT5, CD151, CD27, CD320, CDC25A, CDIPT, CEBPB, CETP, CHAF1B, CHCHD2, CHCHD7, CHD7, CHKA, CHRM3, CHRNA5,
CIDEB, CLC, CLEC2D, CLIC6, CMBL, CMKLR2, COMMD7, COPS6, COXFA4, CREBZF, CRTAP, CTBS, CYB5R1, DBN1, DDIT3, DDX51, DEDD2, DENND10, DENND4C, DESI2, DNAJB9, DVL3, DYNLRB1, EBAG9, EEF1AKMT3,
EEF1B2, EIF2A, ELAC2, ELF2, ERAP2, ETS1, FAH, FAM3A, FAM8A1, FBXW7, FKBP14, FKBP4, FNIP2, FYTTD1, GDF15, GPAT3, GPD1L, GPR132, GPR137B, GRB2, GRHPR, GSS, GZMH, HAX1, HIF1AN,
HMG20A, HMOX1, HNRNPA1P33, HNRNPDL, HNRNPH1, HP1BP3, HSD17B7, HSPA13, IL15, IMPDH1, INHBE, INKA1, IRAK2, ITPKA, JADE2, JUND, KAT2B, KCTD17, KDELR2, KEAP1, KIF3B, KLHDC8B, LAMP2, LAMP5, LPAR2,
LRRC58, LRRC8A, LSM3, LTBP3, LYPD6B, MAGED2, MAL, MAPK8, MATR3, MCMDC2, ME2, MGAT3, MIR155HG, MLLT11, MOB4, MRFAP1, MRPS26, MT1A, MT1E, MT1F, MT1X, MTURN, MXD4, MYC, MYL12A,
NAAA, NACA4P, NDRG1, NDRG3, NEIL2, NEU1, NEUROG2, NLRP7, NME4, NQO2, NR3C1, NSF, NSMF, NUCLEOLIN, NUMB, OCIAD2, OSBP, OSTC, P2RY11, PAFAH1B3, PALLD, PARP14, PDS5B, PELI1, PELO,
PEMT, PFDN2, PFKM, PGAM4, PGM1, PHGDH, PIGV, PIGZ, PIK3C2A, PLPP5, POLR1E, POLR3H, PPIB, PPIG, PROCR, PSAT1, PSIP1, PSMD13, PSMD4, PSPH, PTAR1, PTGES3, PTGES3L-AARSD1, PUDP, PUS7,
RAB23, RAP2C, RASA1, REC8, RECK, RHPN2, RIMS3, RITA1, RNF113A, RNF135, RPL14, RPL37, RPP40, RPRD1A, RPS15, RRAD, RRP1B, RSBN1, RSL24D1, RTN4, S100A10, S100A4, S100A6, SAR1A, SCARNA13,
SCMH1, SELENOM, SERPINH1, SESN2, SFXN1, SGMS1, SIRT1, SLC1A5, SLC2A1, SLC35A1, SLC39A10, SLC3A2, SLC50A1, SLC7A1, SLC7A11, SMAD5, SNAPC2, SNORA12, SNORA73B, SNRNP27, SNRPC, SP3, SRP72, SS18L1, SSR1,
STAT3, STX5, TEX264, TIMD4, TMEM17, TMEM33, TMOD1, TNFAIP1, TOMM20, TP53I13, TP53INP1, TRAF3IP2, TRAM1, TXNDC11, UBE2E2, UBE2Q1, UBE2Z, UBFD1, UCHL1, ULK1, URGCP, VAMP3, VAV1, VEZF1, VKORC1,
VPS37B, WAPL, WDR36, WIPI1, ZC3HAV1, ZNF134, ZNF260, ZNF275, ZNF503, ZNF549, ZNHIT2

Experiment: NFE2L1 KD HUMAN GSE50588 CREEDSID GENE 2804 DOWN
